# Controlling Factor Protein Networks GSE57027 2

Organism: Homo sapiens
Source: Enrichr library RNAseq Automatic GEO Signatures Human
Set type: genes differentially expressed between conditions of a GEO RNA-seq study

Up-regulated or higher (250):
ABCG1, ACAP1, ACHE, ADAM19, ADAMTS15, ADGRG2, ADGRG6, AFAP1L2, AHNAK, AJUBA, ALS2CL, AMOTL2, ANKRD33B, APOL1, ARHGAP27, ARHGAP31, ARHGEF2, ARHGEF40, ATP12A, AVPR1A, B4GALNT1, B4GALT1, BCL3, BDKRB2, BIRC3,
BNC1, C1QTNF1, C3, CACNA1G, CALCB, CAV1, CCDC80, CD40, CD70, CD82, CD83, CDK18, CHST11, CHST15, CHST3, CLCF1, CLDN2, CLIC5, COL11A2, COL12A1, COL16A1, COL7A1, CREB3L1, CSF1, CXCL16,
CYLD, DAAM2, DDR1, DHRS3, DLL1, DOP1B, DPYSL2, DYSF, EBF2, EGR1, EGR3, ELK3, ELOVL7, EMILIN2, EPHA2, EPHX1, ETV5, FAM167A, FAS, FBLN5, FMNL3, FN1, FNDC3B, FOSB, FOSL1,
FOSL2, FOXN4, FRMD4A, FSTL1, GADD45B, GALNT6, GALNT9, GAS7, GFPT2, GFRA1, GJB2, GLIS3, GLT8D2, GPR50, GPRC5C, GRHL3, HIVEP2, HIVEP3, HLA-F, HMCN1, HNF4G, HSPB8, HUNK, ICAM1, IER3,
IGF2, IGSF3, IKBKE, IL18R1, IL1R1, IL32, IL6R, INTS6, IRF1, IRX6, ITGA5, ITGA9, ITPKB, JAM2, KIF21B, KLF5, LAMC2, LAMP3, LCP1, LGALS1, LGALSL, LGMN, LGR6, LILRB5, LIMS2,
LITAF, LRG1, LRRC32, MAFF, MAMLD1, MAN2B1, MAP4K1, MEGF10, MFSD2A, MGLL, MICB, MOB3C, MRC2, MYO7A, MYOF, NAV2, NELL2, NFATC1, NFATC2, NFKB2, NFKBIA, NGFR, NR4A3, NR5A2, NRIP2,
NTNG2, OAS3, OLFM2, OVOS2P, P2RX2, PDLIM5, PDZD2, PGM5, PIK3AP1, PIK3R5, PLEKHA4, PLEKHA7, PLEKHG2, PLP1, PLXNA2, PLXNA4, PLXNC1, PMP22, PRDM8, PRNP, PRRX1, PSME2, PTGFRN, PTK2B, PTPRJ,
PTX3, PVR, RAB27A, RAP1GAP2, RASA3, RELA, RELB, RILPL2, RNF39, RP11-726G1.1, RSPH1, RUNX1, S1PR1, SCUBE3, SDC4, SDCBP, SELE, SEMA7A, SERINC5, SERPINA3, SGMS2, SGPP2, SH2B3, SHANK2, SIPA1L2,
SIRPA, SLC12A7, SLC25A25, SLC25A43, SLC37A1, SLC8A3, SORBS1, SPTB, SSPOP, SSTR2, STAP2, STARD8, STAT5A, STXBP6, SUSD4, SVEP1, SVIL, SYNE3, SYT2, TACC1, TACC2, TAP1, TAPBP, TCF7L2, TDRD7,
TET3, TIMP2, TIMP3, TJP2, TMBIM1, TMEM63A, TMEM63B, TNC, TNFAIP3, TNFRSF10D, TNFRSF9, TNFSF9, TNS1, TPBG, TRAF1, TRIP10, TTLL6, UNC13A, UPP1, VSTM2L, ZAN, ZFHX2, ZFP36, ZHX2, ZMYND15

Down-regulated or lower (250):
ACAT1 ACAT2 ACIN1 ADD3 ADGRL3 AEN ALDH6A1 AMOT ANAPC5 ANP32A ARID1B ATP5F1A BAG1 BBS1 BIRC5 BMI1 BNIP3L BUB1B C1orf21 C2CD5 CAMK2G CASP2 CCDC138 CCNA2 CCNG1
CDCA7 CDCA7L CDK5 CELSR3 CENPI CERK CFDP1 CHD1L CHEK2 CHML CMBL CNOT10 CNTROB COMMD9 CREBZF CUL4B CUL9 CYB5R1 CYFIP2 DACH1 DAP DCTN1 DDB2 DDI2 DHCR7
DHFR DHRS2 DPYSL5 DUXAP9 DYNC1H1 DYNLL1 EGLN1 EIF4B EMC9 ENOPH1 EPHA3 EPHA7 EYA1 EYA3 FAM13B FANCE FBXW8 FDFT1 FLCN FMR1 FOXP2 GAPDH GDF11 GM2A GNPDA1
GPI GRHPR GTF3A GUSB H1-0 H4C14 HDAC1 HMGCR HNRNPDL HOXA13 HOXA5 HOXA9 HOXB5 HOXC4 HSD17B7P2 HSDL1 HTATSF1 IDH1 IDI1 IFT52 IGFBP5 IMPDH2 IP6K2 IRS4 JRK
KAT6B KBTBD6 KCTD7 KIF15 KIF20A KIF5A KIFC1 LAMA4 LDHA LIG1 LIPA LRP1 LRP2 LRRC20 LSM14B LTA4H MAF MAP1A MAP2K6 MAT2A MBNL3 MCM4 MID1 MIMS2 MLLT3
MMS19 MRI1 MRPL40 MSMO1 MTARC1 MTERF4 MTFR1L MTHFD1 MTHFR MYH10 NCAM1 NCAPD2 NCOA6 NEFL NIPSNAP1 NIPSNAP2 NNT NOP56 NR1D2 NR2F1 NR2F2 NREP NUCKS1 NYNRIN PAG1
PAN2 PANK1 PBX1 PCDH9 PCNX4 PDXP PFN2 PHKG2 PKIA PKM PLA2G12A PLCXD1 PLS3 PM20D2 POGLUT3 POU3F2 PPM1H PPP1R12B PRDM4 PRKAB1 PRKAR2A PRKAR2B PRMT2 PTGR3 QPRT
RAB3A RADX RAN RBM4B RBMX RETSAT RNF157 RNPC3 RPL13A RPL23AP82 RPRD1A RTL10 RUNX1T1 SAT2 SCD SCN9A SEMA6A SEPTIN6 SERGEF SESN1 SESN3 SLC16A10 SLC30A1 SLC8A1 SLC9A8
SLIT2 SNRNP25 SPATA18 SPEN SQLE SRSF1 ST13 SYBU SYP TARBP1 TBC1D4 TBC1D9B TBCE TCFL5 TICRR TIMELESS TMEM183A TMEM255A TMEM97 TMT1A TNFRSF19 TOP2A TRIAP1 TRIM37 TSHZ1
TSPAN7 TTC3 UAP1L1 UBL4A USP22 USP28 USP39 VAPB VDAC3 WDR54 XPC XRCC1 ZBTB12 ZFHX4 ZHX1 ZHX3 ZIC2 ZIC5 ZMYM3 ZNF184 ZNF276 ZNF395 ZNF592 ZNF608 ZWINT

Study: GSE57027
